Organism: Mus musculus
Source: Enrichr library Drug Perturbations from GEO
Set type: genes differentially expressed after treatment with a drug or compound
Resource: http://www.ncbi.nlm.nih.gov/geo/

Up-regulated or higher (311):
1810008I18Rik, 2010003D24Rik, 2010003K11Rik, 2310002L09Rik, 2900079G21Rik, 4933416I08Rik, 5033406O09Rik, Grp, 5730409L17Rik, 5730521K06Rik, 5830418P13Rik, 9330121J05Rik, 9530076L18, A730008H23Rik, A730036I17Rik, Abca1, Abcb4, Abcc3, Abcg8, Acaa1a, Acaa1b, Acacb, Acer1, Acot1, Acox1,
Acsl1, Actl6b, Adamdec1, Adgre1, Adgre4, Adgrv1, Adh6-ps1, Adipor2, AI607873, Aox1, Apoa5, Apol10a, Arhgap11a, Ark2c, Armcx6, Atoh8, Avp, AW495222, AY761184, B230114P17Rik, Barhl1, BC024137, BC089491, Bcor, Bpifb5,
C030005H24Rik, C3, C6, C630043F03Rik, C730034F03Rik, C730036E19Rik, C9, Casq1, Ccl24, Ccnf, Ccr3, Cd163, Cd209f, Cd300ld, Cd5l, Cdkn1a, Ceacam1, Celsr1, Cenpe, Cenpf, Ces4a, Cfh, Cfhr1, Cfhr4, Cgn,
Chrna1, Chrna2, Cidec, Cip2a, Cldn1, Clec2d, Clec4f, Clec4n, Clec7a, Clpx, Cpne8, Cpt1b, Creb3l4, Crot, Csn3, Ctsc, Ctse, Ctss, Ahrr, Cyp2r1, Cyp2u1, Cyp4a10, Cyp4a12b, Cyp4a14, Cyp4a31,
Cyp8b1, Ddc, Degs1l, Dennd4a, Dhrs9, Dnah8, Dnmt3b, Dntt, Dpyd, Dsp, Dtl, E230029C05Rik, Egr1, Elovl2, Elovl5, Enkur, Epha2, Ermp1, Fabp2, Fabp5, Fads1, Fbxo32, Fgf21, Fgf23, Fgf7,
Fmn2, Fmo4, Fndc7, Foxf1, Foxp4, Fsip1, Fut7, Fzd3, Fzd7, Gadd45g, Galnt17, Gask1a, Gbp4, Gbp6, Gfi1b, Glo1, Glra2, Glrb, Gm5577, Gm8883, Gm9806, Gnat1, Gng4, Gngt1, Gpam,
Gpatch2l, Gpr39, Gprin3, Gsdme, Gtse1, H2al1m, Haus2, Helz2, Hmgcs2, Hopx, Hsd17b13, Ifi27l2b, Ifih1, Ifit1, Ighv1-77, Igkv4-91, Igkv8-19, Igsf23, Iigp1, Insig2, Irgm2, Isg15, Itga5, Jhy, Kctd16,
Kntc1, Lamb3, Lcp2, Lgalsl, Lgi4, Lhx6, Lilrb4a, Lipg, LOC672450, Lpar5, Lrfn3, Lrit2, Lrrc25, Lrrc39, Lrriq3, Mas1, Mefv, Melk, Mesp1, Mmp13, Mreg, Ms4a6b, Ms4a6d, Msl3l2, Msr1,
Mt1, Mt2, Mtcl3, Mtnr1a, Mup6, Mybpc1, Myod1, Nat1, Nfil3, Myc, Notch1, Nsl1, Nusap1, Nwd1, Oaz3, Olfm3, Or10h1b, Or14j1, Or3a4, Or8g18, Pcdh20, Pdk4, Pim1, Pltp, Pmch,
Ppp1r3c, Ppp1r3g, Prox1, Prr16, Psma8, Pzp2, Qpct, Rab30, Rad18, Rad51b, Raet1a, Rarres1, Rbm24, Rbm43, Rhou, Rnf125, Rsad2, Rtp4, Rubcnl, Rxrg, Scd1, Selp, Sema5b, Senp1, Serinc2,
Serpina3j, Serpina7, Serpinb3b, Spic, Serpine1, Sertad4b, Shcbp1, Shtn1, Siglec1, Slc15a3, Slc16a1, Slc25a25, Slc25a34, Slc30a10, Slc37a2, Slc6a16, Slc9a9, Slitrk1, Smpd3, Socs2, Socs3, Spon2, Sprr1a, Srsf12, Stap1,
Ston1, Stx19, Stx1b, Sult2a7, Sync, Tap1, Tars1, Tenm3, Tex12, Tfpi2, Timd4, Tlcd4, Tlr5, Tm4sf1, Tnfaip8l1, Tnfrsf19, Tnnt1, Trav14d-3-dv8, Treml4, Trib3, Tube1, Tymp, Ubd, Ugt1a6b, Ugt2b5,
Unc93a, Vnn1, Vsig4, Vwa3b, Xk, Xlr3c, Zbtb7c, Zfhx2, Zfp202, Zfp395, Zfp607b

Down-regulated or lower (288):
Dkk2 Riiad1 Slc26a4 Dnah1 Scn3b Klk1b9 Serpina12 8030431J09Rik Ccn2 Cilp2 Ccdc68 Vip Fh1 Aqp6 Greb1l Noct Cyp26a1 Tmprss2 Adamts6 Efcab12 2610027H17Rik Ell3 F13a1 Cd180 Notumos
Zfp503 Tfrc 4930535E02Rik Svopl Epcam Atp6v0d2 Tk1 Sptssb Rab39a Cnnm4 Vil1 Cltrn E330037G11Rik 1700123K08Rik Xlr4b Slc7a13 Slc23a3 Phlda2 Corin Per3 Xpnpep2 Dleu7 Frzb Myo5c Mogat2
Ccn5 LOC102631757 Art5 Me3 Folh1 Slc22a4 Lonrf1 2810001G20Rik Tent5a Anxa13 A830021K08Rik Trpv6 Hoxd4 Nuak2 Cyp2s1 B3galt2 Lctl Tmem54 Taf9b Zfp809 Zkscan2 Slc7a9 A1cf Hspa1b Dnajb1
Sema3a Gde1 Usp2 Tuft1 Tff3 Sfmbt2 Trhde BC089597 Acy1 Cyp2b13 Deptor Gm32819 Nrg4 Cyp39a1 Ndufv3 Garin2 Mapk13 Rapsn Cyp24a1 Pnpla3 Iah1 Alas1 As3mt Gabrp Eps8l3
Pheta1 Lpin1 Lmo7 Rint1 Asic2 Hrnr Ca14 Ccdc198 Raet1e Sptlc3 Tmem176b Cthrc1 Ciart Synpr Slco3a1 Cers6 2810032G03Rik Ntn4 Stc2 Kcns3 Metrnl Klk1b24 Ube2u Kl Sucnr1
4921504A21Rik Cabcoco1 Rhbg Fras1 Krt19 Bmpr1b Pax1 Radx Fank1 Pax8 Galnt7 Dio1 Tmem26 Il22 Prss8 9330188P03Rik Sp1 Trib1 Luzp2 Tatdn2 Syt10 Slc14a1 Plch1 Otop1 Ca3
Mgst3 Slc5a10 Dmbt1 Pp2d1 Glis1 Fzd4 Nphs1 Slc22a29 Sdf2l1 Gstt3 Trim54 Rhebl1 Tspan8 Efhc2 Bbs12 Inmt Fam107a Tmigd1 Ppp1r14d Slc5a12 Rnf169 A630023P12Rik Pitpnc1 Cdkl1 Cyp2b10
E2f7 Slc16a4 Plscr2 Grm8 Camp Gna14 Slc5a3 Zfp14 Dnajc6 H2-Q1 Fmo2 Crybb3 Comp BC034090 Nav3 Aoc1 Slc6a15 Cdk5r2 Setd4 Prom1 Sh2d1a Mpst Stc1 Nmral1 Tgfbr2
Dio3 A330023F24Rik Hnf4g Hsph1 Trpv5 Ccdc171 Gpm6b Nts Trim24 Cys1 Ttc22 Slc10a2 Sod3 Hspa1a Sorl1 Slco4a1 Dusp4 Cldn8 Angptl8 Id3 Pfkfb1 1810009N02Rik Lpar2 Zfp979 Kif12
Spmip3 Havcr1 D930021H04Rik Noxred1 Tgm1 Akr1b7 Defa1 B3galt5 Ptgfr Irf4 Aph1b A530016L24Rik Mep1b Rsph9 Gimap7 Lgals2 Tmem213 Gabrg3 Degs2 Tchh 8430429K09Rik Rnf225 Macc1 Rbm20 Acp3
Grem2 Ovol2 Slc9a3 Nat8 Thrsp Tmem176a Btla Arhgap10 Gabrb3 Tc2n Akr1c18 Slco1a4 Ren2 Otop2 Bcl2l15 Fmo3 Banp Shisa3 Ccnb1ip1 H1f3 Frem2 Esm1 Ccdc117 Dusp6 Per2
Sostdc1 Slco1a6 Sult1d1 6030499A19RIK Syt17 Ascl3 St8sia6 Gm8096 Rbm12b2 Fndc1 2810427C15Rik Cntn1 Slc16a12

Gene set: TRICHLOROETHYLENE 6575 mouse GSE24278 sample 3313
Study: GSE24278
